Gene list: BRD-K19181733_-666_HEPG2_6.0_h_10.0_um
Species: Homo sapiens
Database: Harmonizome dataset LINCS L1000 CMAP Signatures of Differentially Expressed Genes for Small Molecules
Set type: small molecule perturbation
Association: gene-small molecule associations by differential expression of gene following small molecule perturbation
Measurement: gene expression by L1000 assay

Increased expression (44):
- 1060P11.3
- ACAT2 (acetyl-CoA acetyltransferase 2)
- ALCAM (activated leukocyte cell adhesion molecule)
- ARHGEF40 (Rho guanine nucleotide exchange factor 40)
- CD36 (CD36 molecule (CD36 blood group))
- CD99 (CD99 molecule (Xg blood group))
- CDK19 (cyclin dependent kinase 19)
- CYP51A1 (cytochrome P450 family 51 subfamily A member 1)
- DAB2 (DAB adaptor protein 2)
- DDIT4 (DNA damage inducible transcript 4)
- DHCR7 (7-dehydrocholesterol reductase)
- EBP (EBP cholestenol delta-isomerase)
- FADS1 (fatty acid desaturase 1)
- FDFT1 (farnesyl-diphosphate farnesyltransferase 1)
- FDPS (farnesyl diphosphate synthase)
- HAL (histidine ammonia-lyase)
- HERPUD1 (homocysteine inducible ER protein with ubiquitin like domain 1)
- HMGCR (3-hydroxy-3-methylglutaryl-CoA reductase)
- HMGCS1 (3-hydroxy-3-methylglutaryl-CoA synthase 1)
- IDE (insulin degrading enzyme)
- IDI1 (isopentenyl-diphosphate delta isomerase 1)
- IFI44L (interferon induced protein 44 like)
- LDLR (low density lipoprotein receptor)
- LPL (lipoprotein lipase)
- LSS (lanosterol synthase)
- MAP1B (microtubule associated protein 1B)
- ME1 (malic enzyme 1)
- MKNK2 (MAPK interacting serine/threonine kinase 2)
- MSMO1 (methylsterol monooxygenase 1)
- NOTCH2NLA (notch 2 N-terminal like A)
- PGD (phosphogluconate dehydrogenase)
- PLCB1 (phospholipase C beta 1)
- PPARG (peroxisome proliferator activated receptor gamma)
- PPM1H (protein phosphatase, Mg2+/Mn2+ dependent 1H)
- RDH11 (retinol dehydrogenase 11)
- SCD (stearoyl-CoA desaturase)
- SLC2A6 (solute carrier family 2 member 6)
- SLC7A11 (solute carrier family 7 member 11)
- SORD (sorbitol dehydrogenase)
- SPTBN1 (spectrin beta, non-erythrocytic 1)
- SQLE (squalene epoxidase)
- ST6GALNAC2 (ST6 N-acetylgalactosaminide alpha-2,6-sialyltransferase 2)
- TCN1 (transcobalamin 1)
- TUBA1A (tubulin alpha 1a)

Decreased expression (33):
- ISOC1 (isochorismatase domain containing 1)
- SOD2 (superoxide dismutase 2)
- ERBB2 (erb-b2 receptor tyrosine kinase 2)
- S100A8 (S100 calcium binding protein A8)
- AQP1 (aquaporin 1 (Colton blood group))
- C3 (complement C3)
- HOPX (HOP homeobox)
- TMEM158 (transmembrane protein 158)
- IGFBP5 (insulin like growth factor binding protein 5)
- TFRC (transferrin receptor)
- CP (ceruloplasmin)
- DPYSL3 (dihydropyrimidinase like 3)
- SLPI (secretory leukocyte peptidase inhibitor)
- PCNA (proliferating cell nuclear antigen)
- SNAI2 (snail family transcriptional repressor 2)
- H4C3 (H4 clustered histone 3)
- CHI3L1 (chitinase 3 like 1)
- S100A9 (S100 calcium binding protein A9)
- FOLR1 (folate receptor alpha)
- PMM2 (phosphomannomutase 2)
- SELENOP (selenoprotein P)
- MAT2A (methionine adenosyltransferase 2A)
- RNF167 (ring finger protein 167)
- CD24 (CD24 molecule)
- ADA (adenosine deaminase)
- DNTTIP2 (deoxynucleotidyltransferase terminal interacting protein 2)
- IFRD2 (interferon related developmental regulator 2)
- NNMT (nicotinamide N-methyltransferase)
- ADIRF (adipogenesis regulatory factor)
- TSPAN12 (tetraspanin 12)
- AMIGO2 (adhesion molecule with Ig like domain 2)
- PSMD2 (proteasome 26S subunit ubiquitin receptor, non-ATPase 2)
- CDC20 (cell division cycle 20)
